Gene list: BRD-K51313569_palbociclib_BT20_24_h_3.33_um
Species: Homo sapiens
Database: Harmonizome dataset LINCS L1000 CMAP Signatures of Differentially Expressed Genes for Small Molecules
Set type: small molecule perturbation
Association: gene-small molecule associations by differential expression of gene following small molecule perturbation
Measurement: gene expression by L1000 assay

Increased expression (66):
- UBA7 (ubiquitin like modifier activating enzyme 7)
- AGR2 (anterior gradient 2, protein disulphide isomerase family member)
- PTPRF (protein tyrosine phosphatase receptor type F)
- ARHGEF3 (Rho guanine nucleotide exchange factor 3)
- TSC22D3 (TSC22 domain family member 3)
- PLA2G2A (phospholipase A2 group IIA)
- CYP4B1 (cytochrome P450 family 4 subfamily B member 1)
- PLAAT4 (phospholipase A and acyltransferase 4)
- LSM5 (LSM5 homolog, U6 small nuclear RNA and mRNA degradation associated)
- PDZK1IP1 (PDZK1 interacting protein 1)
- SLC12A2 (solute carrier family 12 member 2)
- CIB1 (calcium and integrin binding 1)
- GSTK1 (glutathione S-transferase kappa 1)
- IDUA (alpha-L-iduronidase)
- IDS (iduronate 2-sulfatase)
- INPP4B (inositol polyphosphate-4-phosphatase type II B)
- AKR1C3 (aldo-keto reductase family 1 member C3)
- CLU (clusterin)
- FUT8 (fucosyltransferase 8)
- LDOC1 (LDOC1 regulator of NFKB signaling)
- VAV3 (vav guanine nucleotide exchange factor 3)
- NEBL (nebulette)
- MSRB2 (methionine sulfoxide reductase B2)
- PON2 (paraoxonase 2)
- LCN2 (lipocalin 2)
- DDX17 (DEAD-box helicase 17)
- GATA6 (GATA binding protein 6)
- AMIGO2 (adhesion molecule with Ig like domain 2)
- PRKCD (protein kinase C delta)
- TSPAN13 (tetraspanin 13)
- ERBB2 (erb-b2 receptor tyrosine kinase 2)
- LGALS3BP (galectin 3 binding protein)
- S100P (S100 calcium binding protein P)
- SEL1L3 (SEL1L family member 3)
- SELENBP1 (selenium binding protein 1)
- YPEL5 (yippee like 5)
- GPX2 (glutathione peroxidase 2)
- OBSL1 (obscurin like cytoskeletal adaptor 1)
- NEDD9 (neural precursor cell expressed, developmentally down-regulated 9)
- CFB (complement factor B)
- HLA-DQA1 (major histocompatibility complex, class II, DQ alpha 1)
- LXN (latexin)
- AKR1C2 (aldo-keto reductase family 1 member C2)
- RARRES1 (retinoic acid receptor responder 1)
- KRT18 (keratin 18)
- SH3BP5 (SH3 domain binding protein 5)
- FOLR1 (folate receptor alpha)
- PLCB3 (phospholipase C beta 3)
- TPD52L1 (TPD52 like 1)
- ACLY (ATP citrate lyase)
- GCLC (glutamate-cysteine ligase catalytic subunit)
- RFX5 (regulatory factor X5)
- KRT19 (keratin 19)
- FABP4 (fatty acid binding protein 4)
- AKR1C1 (aldo-keto reductase family 1 member C1)
- ADIRF (adipogenesis regulatory factor)
- H2AC6 (H2A clustered histone 6)
- PPOX (protoporphyrinogen oxidase)
- IFI27 (interferon alpha inducible protein 27)
- PIK3R3 (phosphoinositide-3-kinase regulatory subunit 3)
- H2BC5 (H2B clustered histone 5)
- UGDH (UDP-glucose 6-dehydrogenase)
- HMOX1 (heme oxygenase 1)
- MVP (major vault protein)
- AKR1B10 (aldo-keto reductase family 1 member B10)
- 1060P11.3

Decreased expression (163):
CCNA2, CCNF, IL17RB, CA2, PRIM1, ASF1B, RFC3, PCLAF, NCAPH, GTSE1, GINS2, NCAPD2, E2F8, ASPM, ASPN, CDCA8, KIF4A, MCM10, EXO1, MCM4, PBK, MYBL1, AURKA, FBXO5, NUSAP1,
TROAP, SAP30, TMPO, MKI67, CDC25A, RRM2, PSRC1, CDCA4, CDK1, CENPE, CENPA, RRM1, DEPDC1, PLP2, SPC25, H2AZ1, NEK2, PIMREG, TSPAN4, ATAD2, BRCA1, SMC2, SPDL1, BIRC5, TTK,
FOXM1, LBR, MCM2, GPRC5A, KIFC1, HELLS, DEK, RBBP8, KIF14, MYBL2, RAI14, CENPM, WEE1, HJURP, RFC5, LMNB2, EMP1, CDC25C, GINS1, FEN1, RAD51AP1, CAV1, LMNB1, CIT, TUBB2A,
ACAT2, PCNA, OIP5, SPAG5, ZWINT, OSR2, ECT2, PTTG1, CDC45, KIF23, TACC3, RAD51, BUB1, YKT6, MCM5, AURKB, MYBPC1, POLE2, TOP2A, KIF18B, DLGAP5, HMGB1, SMC4, DNMT1, CHEK1,
TYMS, APOBEC3B, PSIP1, CEP55, CDC20, HMGB2, UBE2S, DPYSL2, ESPL1, EMP3, RACGAP1, STMN1, CLIC4, EZH2, CCNE2, SNRPB, MCM7, ANP32E, KIF20A, DBF4, CENPU, RNASEH2A, CDKN2C, DTL, H2AX,
TRMT5, NSD2, TK1, NEIL3, CENPF, KIF11, CDCA3, NCAPG2, UBE2C, MCM6, CCNB2, GADD45A, CDC6, HMMR, TEAD4, SHCBP1, BTG3, CENPN, CDKN3, CDK2, PRC1, PARP2, DHFR, TPX2, SFN,
TNC, GMNN, TRIP13, NCAPG, KIF15, FANCI, TMSB15A, NDC80, PLK1, DSCC1, MCM3, MAD2L1, CDC25B
